BRD-K64317863
Homo sapiens, Harmonizome dataset LINCS L1000 CMAP Chemical Perturbation Consensus Signatures

Set type: small molecule perturbation
Association: gene-small molecule associations by differential expression of gene following small molecule perturbation
Measurement: gene expression by L1000 assay

Increased expression (269):
HDAC2 POLB PPP1R2C PPAT FOXE3 PAX9 KDELR2 ING2 SPA17 GCHFR CLN5 SLC14A1 NDST4 ANTXR1 GTF2A1 INTS12 RYK TBX5 SMG7-AS1 RAB23 SSX7 RNF114 ADSL RINT1 PRELID3B
PIAS2 NACA2 YME1L1 DLEU1 SLC25A17 AVPR2 SAC3D1 CDC40 TGDS PRUNE1 ITGAE PALS1 ABITRAM ZMYM6 EDDM3B RIT1 NAA50 MRPL35 PLA2G5 RAB30 PACC1 MED20 HTR6 NUP160 RIBC2
OTUD7B PAPOLB UCP1 POLE3 MEPE TCF21 CTAGE11P ZFPL1 GFI1B POP4 UQCRFS1 GSTM3 ANGPT1 SDHC ELP5 POLR2F MLF1 MTHFD2L LDHC HRH4 HMGN1 GHRH ARPC5 TIPRL P3H2
SEC13 KCTD5 PROP1 DLG2 LRIT1 PPP1R2 DYNLT1 ZBTB6 USP1 HBE1 CSN1S1 ACTR2 IAPP P2RX2 OR2J2 GTF2H5 RRAGA RASSF8 BTC PADI4 H1-2 TPTE PDE7B EHF HSDL2
ACTL6A RAD23B MYL12A APH1B TMEM38B TTC4 LLGL1 YIF1A TAF7 MRPS10 HOXD13 MIR600HG GNPDA1 HIPK3 SGCB ARHGAP28 RAP2C DRG1 NRAS CAPZB STRAP OAZ3 ODC1 SNX3 TEX30
DEPDC1 GLS RER1 WASF1 POLR3F ICOS TSPAN2 ESD IBSP CREB1 ST3GAL5 MYH4 POLR2D GUK1 DHPS PMS2P4 POLR2L CCDC85B ETF1 ADRB1 PSMB7 ACTL7B NIPAL3 SLC25A46 ASMT
RSPH6A DBF4 KCNMA1 SELENOW CKS1B CLDN7 CAPZA2 KCNK2 HOXD10 DPY19L2P2 VCX2 COLEC10 MRPS18C EYA3 COX8A EFHC2 GLO1 FBXO24 PRM2 MAX AIMP1 FIRRM FST MAGEA8 CCDC59
INTS7 GTF3C4 HDDC2 SLC25A14 IFT56 MALT1 NLGN4X CTNNBIP1 HAX1 EIF2S2 RFC1 ZNF675 TAF7L NKX2-2 BNIP2 CCNE2 UAP1 ASIC3 EMC1 SEC14L4 SLC30A4 ORC3 PSMC1 PLK4 NCBP2
ADI1 SHQ1 TEX13A CDKL1 BUB1B CNGB3 VEGFC GAPDHS CBR1 RPL10L ADAM7 MKRN2 LSM3 VPS26C MAGEA10 E2F5 ANKRD36 INTS8 ADIPOR1 KLHL7 RNF14 GRHPR TRAPPC11 PRKAA1 S100A5
SLC25A36 IL17A PEX13 SRF SYN3 SLC35A3 HAS2 CGGBP1 SELENOF CDC27 HIRA TXNIP ATP6V1A TMOD3 B4GALT1 DUSP21 IFI30 CSDE1 AP4E1 GABPA GALNT3 CYBRD1 E2F6 APBB1IP AMBN
UCHL3 CDADC1 VAMP3 MRPL44 USP15 COPS4 TMEM14B RS1 ZNF177 OBI1 COL19A1 TPM4 KPNA5 S100A13 SMAD5 DLK2 KLHL11 SPDL1 IL4

Decreased expression (232):
MOCS1, MTUS1, SEC24C, TMCC1, RABEP2, SGPL1, CNNM2, GAREM1, FRY, ETV5, TLE1, PTPN6, PCBD1, DCP1A, FBXW4P1, PHACTR4, BIN3, TAF1D, SLC38A7, MAGI1, POU2F1, FAM174B, SLC12A7, PNMA2, ATXN2,
TCF7, ITIH5, ABL2, SMARCC2, HNRNPA3, NUP210, GAS7, FTO, ARID5B, INSR, PLEKHA1, TNFRSF10B, ADCY1, PTCH1, ENTPD4, CHD9, RNF39, IGF1R, FZD2, BAZ2A, TACC2, HMBOX1, SOX4, USP4, AP1G2,
MAN2C1, SEC31B, ATP9A, LIG3, SPON2, ZMYND8, CXCL14, KIF5A, C6orf47, NOD2, INTS9, GALNT6, NOP53, SERPINA1, STAT5A, HTATSF1, SETD6, EGFR, AP3D1, SETD5, SPRY2, NUP93, SLC38A10, GSTK1, CD93,
MAPRE2, CTC1, KIF13B, EPB41L3, FBLN2, CELF2, KLF7, ABHD2, KRT1, HTR3A, DNPEP, BTBD18, CHD7, CIAPIN1, IL20RA, ZHX2, AATF, SLC39A8, GGT5, KIF16B, LSM5, ECHDC3, FRAT1, MAST4, ZBTB44,
PRKD2, RPRD2, TRRAP, DENND3, TMEM176B, ARFGEF2, NAT9, ADGRG1, ARID1A, MACF1, INHBC, NFIB, DPY19L1, EXPH5, ARHGEF40, TNFSF10, ADGRL3, SLC27A2, KLHL28, TMEM131, GARRE1, MC1R, CRYBG3, MED12, PITPNA,
NOP14, OR10H3, PIK3C2B, ARID4B, DYNC1H1, RNF19B, KCNK1, WNT11, CDC42EP4, PPFIBP2, PER2, CLSTN3, CNOT7, TRIM8, WBP4, MTCL1, LRRC41, MBD1, PHLPP1, NDE1, MAPK7, PIEZO2, FBXO21, PCSK5, ATR,
ELMO1, COL5A3, LRCH1, FBXW7, FLT1, TMEM94, ATP9B, RNF122, TMEM140, LAMA2, LIMS3, WBP2, HIVEP2, DRAM1, TAOK3, ACVR1B, MAP4, GOLIM4, TAOK1, ZBTB7A, SIK2, REEP4, RUFY2, ICAM1, PELI2,
CYP26B1, FRAS1, JADE1, RUNX1, CERS6, SASH1, CELF1, LIMS1, TRIM62, HOXB7, BMS1, ELAC2, RAB6B, PGLYRP4, ITSN2, HEATR1, DLG5, AFG3L2, MAU2, HELZ, WDR59, SHC3, GAB2, DDX54, SYNGR1,
ZNF721, ZNF444, MAPK13, MLEC, ABLIM1, EBLN2, APOLD1, IER5, STRA6, USB1, GJA4, FHIP2B, OPHN1, NTRK3, PIGZ, CACNB3, ATP13A1, EDEM1, KLF13, RYBP, PHIP, RUFY3, DEFB4A, GBA1LP, CROCC,
FGF9, PGS1, MMP26, THBD, FZD1, MAP7D1, PGRMC1
